Ethyl-Pyruvate
Homo sapiens, Enrichr library LINCS L1000 Chem Pert Consensus Sigs

Set type: genes differentially expressed after treatment with a drug or compound
Resource: https://maayanlab.cloud/sigcom-lincs/#/Download

Up-regulated or higher (245):
A2M ABCC4 ABHD2 ADGRF5 ADGRG1 ADGRG2 ADGRL2 AGTR1 ALDH1A1 ALDH1A2 AMIGO2 ANGPT2 ANKRD10 ANKRD11 APOD AREG ARHGAP29 AZU1 BAZ2A BEX1 BEX4 BMP4 BSG BTBD3 CA2
CA3 CACNA1D CASP7 CCND1 CD1E CD36 CD44 CDKN1B CEBPZ CFB CHI3L1 CKMT2 CLEC11A CLGN CLIC5 CNIH4 COL4A6 COQ8A COX7A1 COXFA4L2 CRCT1 CREB1 CRYBG1 CTSA CTSC
CTSD CTSG CYP1B1 DAPK1 DCPH1 DEGS1 DGKZ DLC1 DMTF1 DNAJB6 DPYSL2 DUSP11 DUSP12 DUSP4 DUSP6 ECM1 EDNRA EFHD2 EFNA1 EIF1AY ELANE ELK3 ELOC ENC1 EPB41L3
EREG ERG EZH2 FAR2 FBXO9 FGB FLT1 FN1 FOS FOXJ3 FRMD4B FRZB FXYD2 G0S2 GALNT11 GAS1 GFOD1 GLRX GNA15 GOLGA4 GPRASP1 GPRC5B GSAP GUCY1B1 HAUS3
HEATR1 HLA-DPA1 HLA-DPB1 HLA-DQA1 HLA-DRA HLA-DRB1 HMG20B HSPH1 ID2 IER5 IGF1 IL7R INAVA INTS6 ITGA3 ITGA4 ITM2A KCNE4 KCNK5 KDM5D KDR KLK11 KLK6 LUC7L3 LY75
LYZ MAP7 MATN2 MFHAS1 MGLL MGP MMP1 MPO MRPL9 MSMB MTMR11 MUC5B MYBL1 MYRF N4BP2L2 NAA15 NCALD NDUFS2 NELL2 NFASC NOTCH1 NOVA1 NPY NPY1R NR1H2
NRIP1 NRP1 NVL OGT OPN3 OSBPL1A P4HTM PAXIP1 PCK1 PCNA PCSK1 PDE4DIP PECR PFKM PHLDA2 PI4KB PIK3R1 PLAAT1 PLAT PLAU PLPP2 PNKP PNN PROCR PRP4K
PRTN3 PTGER3 PTK2B PTP4A3 PTPRC PTPRE PTPRN2 QPCT QSOX1 RAB40B RABGGTB RAMP1 RARRES1 RASGRP1 RCAN2 REC8 REV1 RFX5 RGS5 RHOBTB3 RNASE1 RPS4Y1 RRS1 RSRP1 RUFY3
S100A7 S100A8 SATB1 SFRP1 SHB SLC30A1 SLC30A5 SLC38A1 SLC4A2 SLC75A1 SPAG1 SPART SPINK1 SPRED2 SPRY2 SQLE SRC SRSF11 STIMATE SUCLA2 TBX2 TCIM TDO2 THY1 TIA1
TIMP1 TM4SF1 TMEM176B TMX4 TNFAIP6 TOX3 TPSAB1 TPSB2 TSPAN5 TUBA1A TUBB2A TUBB6 UCHL1 UPP1 VIM VPS28 WASL WT1 XPO1 ZDHHC11

Down-regulated or lower (247):
ABLIM1, ACD, ADAM19, ADSL, AHSG, AK4, AKR1C2, AKR1C3, ALCAM, ALDH1A3, ALDH2, ALDH3B2, APOA1, APOB, APOC1, APOC2, APOC3, ARCN1, ARHGAP32, ARNT2, ARPC3, ARPC4, ASAP2, ASNS, ATOX1,
ATXN10, AUTS2, BACH2, BASP1, BIK, BLNK, BSPRY, C4BPA, CARMIL1, CASP2, CBS, CCL4, CCN5, CDH1, CDK2AP2, CEMIP, CEP57, CEP70, CHEK1, CHST15, CLTB, CMPK1, COBLL1, COL6A3, CORO1C,
CPS1, CRELD2, CXCL12, CXCR4, DBN1, DCPS, DDAH2, DDIT4, DEPP1, DEPTOR, DERA, DHRS2, DHTKD1, DLK1, DMBT1, EIF2S3, EIF4EBP1, EIF5A, EPB41L4B, ETNPPL, EYA1, F12, FABP1, FAIM, FBLN1,
FDX1, FEZ1, FHL1, FMO3, FOLR1, FOSB, FXYD3, FZD1, GDI2, GDPD5, GLRX3, GNG4, GPC3, GPC4, GPRC5A, GRWD1, HK2, HMGCS2, HSDL2, IFI44L, IFI6, IFITM1, IL1RN, ISG15, ITGB3,
ITIH2, ITIH3, JPT2, KCNJ16, KLF4, KRT13, KRT19, KRT5, KRT7, LAGE3, LAPTM5, LEFTY1, LOX, LPP, LRP4, LRRN3, MAGEA3, MAGEA6, MALT1, MAP1LC3B, MAP4K4, MAX, MCTS1, MET, MFAP2,
MOCOS, MPZL2, MRPL49, MSRB2, MSX1, MT1E, MT1F, MT1G, MT1H, MT1HL1, MT1X, MT2A, MTTP, NANS, NAT1, NAV2, NEBL, NMU, NQO1, NR3C1, NUPR1, NUSAP1, ORC1, OXTR, PACSIN2,
PACSIN3, PADI2, PARL, PAX5, PCK2, PDAP1, PENK, PER3, PF4, PHB2, PIH1D1, PLA2G4A, POLR1C, POU2AF1, PQBP1, PRAME, PRPF4, PSAT1, PSMF1, PTCH1, PTPN6, PXDN, PYCR1, QDPR, RAB21,
RALGDS, RBKS, RBM34, RCN1, RELN, RFC2, RHOF, RNASET2, RND3, ROBO1, RPL35, RPL36, RPP38, RPS17, RPS6KA1, RRAS2, S100P, SC5D, SERHL2, SERPINB5, SERPINC1, SERPINI1, SET, SHROOM2, SLC1A1,
SLC1A3, SLC26A2, SLC26A3, SLC2A1, SLC2A5, SLC6A14, SLC7A1, SLC7A11, SMCO4, SORBS2, SORD, SOX11, SPINT2, SPOCK1, SRD5A1, SRPRA, ST6GAL1, STK38L, STMN2, STT3A, SYBU, TCEA1, TCL1A, TF, TFAP2C,
TGFBR2, THBD, TIMM8B, TMEM268, TNFSF10, TOR3A, TPD52L1, TPST2, TRIM29, TRIM36, TSPAN6, TXNL1, VAMP8, VTCN1, VWA5A, XK, YAP1, ZFP36L1, ZG16, ZIC1, ZNF232, ZNF395
